Organism: Mus musculus
Source: Enrichr library Drug Perturbations from GEO 2014
Set type: genes differentially expressed after treatment with a drug or compound
Resource: http://www.ncbi.nlm.nih.gov/geo/

Up-regulated or higher (120):
2310057J18Rik, Acss1, AI428936, Ak3, Aldh2, Anpep, Appl2, Aqp5, Atp6-ps, BC005685, Bhlha15, Bkgd, Bpifb5, C4a, Ca12, Ca3, Ca5b, Ca6, Cat, Cd82, Cited4, Clca1, Clca2, Cox6b1, Crip2,
Csn1s1, Csn3, Dbi, Dhrs7, Dkkl1, Duoxa1, Dusp7, Echdc2, Lbp, Elapor1, Elf5, Enpp3, Etv1, Fasn, Foxi1, Fth1, Gjb2, Cycs, Gm7609, Gne, Gpd1, Gpr15lg, Grina, Hba-a2, Hbb-b2,
Herpud1, Hey1, Dap, Kcnn4, Lao1, LOC641050, Lrg1, Lrrc26, Ly6e, Mansc1, Mif, Mir692-1, Mt1, Mt2, Psap, Mup19, Ndrg1, Nfib, Npnt, P2rx4, Padi2, Pdcd4, Per1, Pgp, Piezo1,
Pigr, Plet1, Pnpla2, Prf1, Prxl2a, Psenen, Pycr1, Rab3d, Rn7sk, Rpl18a, Rpl39, Rps27l, Rps28, Rps6, Scd1, Scgb2b27, Serp1, Sidt1, Sidt2, Sik1, Slc17a5, Slc28a3, Slc29a3, Slc47a1, Slco2a1,
Smim14, Snhg16, Xdh, Sprr1a, Srebf1, Srrm2, Stac2, Sympk, Taf1d, Tbc1d8, Tbx15, Tcn2, Them5, Thrsp, Tle5, Tmbim6, Tram1, Txnip, Ucp2, Wap

Down-regulated or lower (209):
Ace, Acsl4, Actg1, Actn4, Amtn, Anxa3, Apoe, App, Arpc1b, Atp1b1, Atp2b1, Atp5mc1, Atp5pd, B2m, BC006965, Bptf, Btg1, Canx, Ccdc47, Ccn2, Cd200, Cd74, Cdc27, Chmp4b, Cltc,
Cnn2, Cntfr, Cog1, Col12a1, Cpm, Crip1, Csn1s2a, Csn2, Cst3, Ctsc, Ctsd, Cyb561, Dcaf7, Dcpp2, Ddx5, Dusp6, Dynll1, Egr1, Eif4a1, Emp1, Eno1b, Epb41l4a, Fam177a2, Fgfrl1, Flna,
Flrt3, Fzd7, Gabrp, Gga3, Gm6682, Gna13, Gnb1, Gosr2, Gprc5c, H19, H2-K1, H2-Q6, H2ac23, H3c1, H3c11, H3c13, H3f3b, H4c17, Helz, Hid1, Hspa1a, Hspa5, Hspb1, Hspb2, Ifi44,
Ifit1, Ifit3, Ifitm3, Igfbp5, Irf7, Irs1, Irx2, Itgb3, Itgb4, Jpt1, Jun, Jup, Kit, Klk10, Kpna2, Krt14, Krt17, Krt19, Krt5, Krt8, Ldha, Lgals1, Lgals3, Lgals3bp, Lgals9,
Llgl2, Lrrc59, Lsm12, Ltf, Lyn, Malat1, Mif4gd, Mir684-1, Mir704, Mme, Mrpl58, Mrps7, Msn, Muc15, Mup5, Nherf1, Nol11, Nploc4, Npy, Nt5c, Nt5c3b, Nup85, Oas2, Oasl2, Olfml3,
Osmr, Paics, Pkm, Pla2g7, Plekhb1, Pmepa1, Postn, Ppia, Ppp2ca, Prkar1a, Prkca, Prpsap1, Psmb3, Psmd12, Pmp22, Rab5c, Rack1, Rbp1, Rhbdf1, Rhoc, Rhoj, Rigi, Rmrp, Rnf213, Rpl12,
Rpl13a, Rpl21, Rpl23, Rpl38, Rpl41, Rplp0, Rplp1, Rps26, Rras, Rs5-8s1, Runx1, Sap30bp, Sdc4, Sec14l1, Septin9, Serpina3n, Serpinb5, Shisa5, Slc38a12, Slc39a11, Slc5a8, Slc6a6, Slc7a5, Smarcd2, Smarce1,
Smurf2, Snord14d, Sod1, Sox9, Sparc, Sparcl1, Srp68, Stat3, Sulf2, Sumo2, Tanc2, Tax1bp3, Thbs2, Timp3, Tm4sf1, Tmed7, Tmem223, Tmem94, Tpm4, Trim30a, Tsc22d1, Tuba1b, Tubb2b, Tubb5, Ube2frt,
Uba52, Usp18, Vcan, Vdac1, Vim, Wbp2, Wdr1, Wfdc17, Wwp2

Gene list: dipyridamole mus musculus gpl6246 gse43833 chdir
Study: GSE43833
